Organism: Homo sapiens
Source: CM4AI KOLF21J CRISPRi Gene Perturbation Atlas, Harmonizome

Up-regulated genes (187):
HUS1B TRPM5 MOS AGRP TBX20 ABCA8 ENTHD1 HTT ELOVL3 IHH AVPR1A RFC2 LITAFD KCTD20 STARD3NL SCML4 NPPB NFE2L1 EPX OR51I2 VSIG10L HAMP PGAM4 KBTBD2 POLR2J2
EPN3 RUVBL2 ERVV-1 TAS2R13 SPPL3 VAMP4 DNASE1L3 SPATA22 SGCA GPR156 CACNA1D KIF18A MYH2 CLEC4D FSD1 LRRC46 GLIPR1L2 NMUR2 ESM1 HES7 ASCL5 FOS H3-5 MYF5 PSKH2
AHSG DENND1A CCDC152 UPRT RAB33A TEKT5 SNRPD1 TRIM67 FGF21 MUSTN1 AMH ANKRD62 PKHD1L1 KLK15 GPR151 PLGLB2 ZNF366 GREP1 IL2RA NACA2 H2AC11 BSX SLC25A45 RASSF6 RASA4
LMX1B POSTN SAXO4 NAA80 IRF8 SIM2 STMND1 CDRT15 CRX MS4A4E CIDEA CPLX3 PCDHGA3 DNAI7 COXFA4 CTSS CPNE4 HNF1A PPP1R3G SLA MAGED4 TMEM132E GPR132 CMPK2 TRAF2
ENTPD8 DUXB PNLDC1 ERVV-2 ACTA1 PLA2G4E CSF1R TBC1D26 STX11 TEX36 ACKR2 KLHL8 KRT222 TBC1D3L TSPAN32 ZNF560 FCER1A H2BC1 PGC CYP17A1 SFTPB RTL1 IL22RA1 GPX5 ICAM2
UBB ARHGAP42 GCNT3 OR4D9 GRIN1 SLC6A12 RAB7A MPP4 LMOD2 LY86 ARL5C SIX6 OR2I1 PEAK3 EIF4E1B H2BC18 SYNM RBM20 TUBB1 TMPRSS4 C8orf48 PATE2 OTOP2 RTN4RL1 LRRC25
NUTM1 APOBEC3G SPINK14 IGFL3 PI16 SOSTDC1 EFCAB14 GNG5B DYDC1 SLC10A5 MRLN CLCNKB NOL6 CACNG2 COL4A5 ZNF804B CLIP4 CCR6 WNT9B MSMO1 JSRP1 PCDHA8 SLC36A2 SCNN1B DZIP3
MYBPC3 AWAT2 ACOT12 NR1I3 APOA2 RAVER2 VN1R1 ZNHIT1 DRC7 RARS1 RIPK3 S100G

Silenced gene: C1RL
